CPC018 HT29 6H-rs 39604 hydrochloride-10.0
Homo sapiens, Enrichr library LINCS L1000 Chem Pert

Set type: genes differentially expressed after treatment with a drug or compound
Resource: https://clue.io/

Up-regulated or higher (30):
ABL1, AKR1C1, APOE, ARHGAP28, BATF, CA12, CACNA1D, CACYBP, CAPN9, CASP10, CBFA2T2, CDK2, CFAP45, CLPX, CRISP1, DENR, DLGAP1, DLGAP4, DNAJC9, DSG2, EP400, GPR12, HLF, HLTF, NAXD,
NEUROG3, NOLC1, NOTCH1, OLFML2B, SMC1A

Down-regulated or lower (12):
NPBWR2, EPS8, ZNF10, AMDHD2, CCDC81, PMP22, CDC42EP4, PLCB3, TBC1D1, ABCC5, ZNF821, CHP2
